Organism: Homo sapiens
Source: Enrichr library LINCS L1000 Chem Pert
Set type: genes differentially expressed after treatment with a drug or compound
Resource: https://clue.io/

Up-regulated or higher (4):
- ADH5 (alcohol dehydrogenase 5 (class III), chi polypeptide)
- C2CD5 (C2 calcium dependent domain containing 5)
- PTK2B (protein tyrosine kinase 2 beta)
- SNCA (synuclein alpha)

Down-regulated or lower (3):
- AKR1C1 (aldo-keto reductase family 1 member C1)
- ASGR1 (asialoglycoprotein receptor 1)
- DUSP4 (dual specificity phosphatase 4)

Gene list: CPC013 MCF7 24H-hy-11008-10.0
